Organism: Homo sapiens
Source: Enrichr library LINCS L1000 Chem Pert
Set type: genes differentially expressed after treatment with a drug or compound
Resource: https://clue.io/

Up-regulated or higher (35):
WASHC3, MELK, CLEC16A, PHGDH, APEH, CCDC25, AURKA, NREP, FAH, HADHA, HSP90B1, TNFAIP8, HNF4G, HEMK1, DSG2, PTK2B, PXDC1, APOE, AMDHD2, IGHM, AKAP8L, C5, DDX31, PTMA, DICER1,
ALDH3A1, ATP6V1E1, ESR1, EDEM3, FOXC2, RNH1, HSPH1, POLG2, ALDOB, ZNF586

Down-regulated or lower (4):
- INO80B (INO80 complex subunit B)
- KRT31 (keratin 31)
- AHR (aryl hydrocarbon receptor)
- NRIP3 (nuclear receptor interacting protein 3)

Gene set: CPC009 PC3 6H-BRD-K03857568-10.0
